Organism: Homo sapiens
Source: Enrichr library RNAseq Automatic GEO Signatures Human
Set type: genes differentially expressed between conditions of a GEO RNA-seq study

Up-regulated or higher (250):
AC093838.4 AEN AGAP6 AIF1 AIMP1 AKAP8 ANKRD11 ARHGDIB ARHGEF10 ARIH2 ARK2N ARL5B ARL6IP1 ARPP19 ASB1 ASH1L ATP5MF BCL7A BIRC5 BRD4 CCNL1 CCNL2 CCNT1 CCNT2 CD46
CDK6 CDKN2D CELF1 CHAMP1 CHD2 CHMP2A CHST11 COX4I1 COX6C CTDSPL2 CTSB CUX1 CXCR4 DDX39B DIDO1 DNAJC5 DYRK1A E2F3 E2F7 EEF1A1 EEF1G ELAVL1 ELOB ETV3 FAM168B
FAU FBXO5 FOXJ3 FRS2 FTL GATAD2B GGNBP2 GIGYF1 GNAQ GTF3C4 GUK1 H3-3A HDAC1 HDGF HINT1 HIPK1 HNRNPA3 ILF3 KHDC4 KIAA0232 KIF23 KLF6 KPNA6 LDHB LSM4
LY6G5B MAFG MIER1 MIF MSMO1 MT-ATP6 MT-CO1 MT-CO2 MT-CO3 MT-CYB MT-ND1 MT-ND2 MT-ND3 MT-ND4 MT-ND5 MT-ND6 MTATP6P1 MTCO1P40 MTND4P12 MTRNR2L1 MTRNR2L12 MTRNR2L4 MTRNR2L6 MTRNR2L8 MZT2B
NCOA4 NDUFA13 NME2 NR2C2 NRROS NUP50 OAZ1 PANK2 PBK PCF11 PDAP1 PDIK1L PEBP1 PHF1 PHLDA1 PLK1 PMEPA1 PNISR POLR1D PPIA PPM1D PPP1R37 PPP2CA PRC1 PRELID3B
PRR11 PSAP PSME1 RBBP6 RBM15 RBM33 RBM39 RBM4 RFX7 RHOA RHOH RNF168 RNF24 RNF4 RP11-641D5.1 RPL10 RPL10A RPL11 RPL12 RPL13 RPL13A RPL18A RPL21 RPL22 RPL27
RPL27A RPL3 RPL30 RPL31 RPL32 RPL34 RPL35 RPL36 RPL36A RPL37 RPL37A RPL39 RPL9 RPL9P8 RPLP0 RPLP1 RPLP2 RPRD1B RPS10 RPS11 RPS12 RPS14 RPS15A RPS17 RPS18
RPS19 RPS2 RPS20 RPS21 RPS23 RPS24 RPS25 RPS27 RPS27A RPS28 RPS29 RPS2P5 RPS3 RPS4X RPS6 RPS7 RPS8 RPS9 RPSA SACK1D SCAI SENP5 SERF2 SESN1 SETD2
SFPQ SIVA1 SKP1 SLC25A25 SLC30A1 SOCS4 SON SOX4 SRP14 SRRT SRSF4 STK17B STK35 TAB2 TENT4A TMA7 TMEM248 TMEM45A TMSB4X TNRC6C TP53INP1 TPT1 TPX2 UBA52 UBE2G2
UBE4A UBL5 UQCRB UQCRQ USP36 USPL1 VDAC2 WAC WASL WDR37 WEE1 XRCC6 YBX1 YTHDF1 YY1 ZC3HAV1 ZMAT3 ZNF121 ZNF148 ZNF211 ZNF263 ZNF267 ZNF317 ZNF337 ZNF644

Down-regulated or lower (250):
AATF ABCE1 AC240274.1 ADCK2 ADSS2 AEBP2 AHSA1 AKAP1 AKNA APEX1 APEX2 ARHGAP30 ARMC6 ASH2L ATG3 ATIC AURKB B3GALT6 BAG2 BAZ1A BCAS2 BEX4 C14orf119 C19orf48P C9orf40
CACYBP CAD CALR CBFA2T3 CCDC137 CCNE2 CCT2 CCT4 CD2 CDC6 CEBPZ CENPB CH507-9B2.5 CHAF1B CHMP7 CHORDC1 CHRAC1 CPSF2 CPSF3 CREBZF CRLS1 CSE1L CSTF2T CTSC CYREN
DDX18 DDX20 DENND2D DNAJA1 DNAJB1 DNAJC14 DNAJC7 DRG1 DTX3L DYNC1LI1 DYNLL1 EGLN2 EIF2S2 EPOP ERAL1 ERBIN EXOSC3 EZR FAM111B FARSA FASTKD2 FGD3 FOXRED2 FTSJ3 GARS1
GCLC GDI2 GIMAP5 GINS1 GMPS GNL3 GNPNAT1 GOLPH3 GPATCH4 GRAP2 GRK6 GTF2A1 GTF2E2 HEATR3 HERPUD1 HGH1 HIRIP3 HNRNPAB HNRNPD HNRNPDL HSPA5 HSPA8 HSPH1 IFNAR1 IFRD1
IFRD2 ITPRIPL1 IVNS1ABP IWS1 JAKMIP1 JMJD4 KDM2B KDM3A KLHL23 KLHL8 KNSTRN LAT LBH LDHA LMNB1 MANF MCM3 MCM6 MCMBP MDFI MEPCE METTL13 MLX MND1 MRGBP
MRPL12 MRPL15 MRPL19 MRPL32 MRPL39 MRPL45 MRPL47 MRPS6 MRPS9 MRTO4 MSH2 MTAP MTFP1 MZB1 NAMPT NBN NMI NOC3L NRN1 NSMCE4A P4HA1 PAF1 PAGR1 PCIF1 PFKFB3
PLEKHO1 PLIN2 POGK POLA2 PPP1R10 PREB PRIM1 PRMT5 PRR3 PSMB5 PSMC6 PSME3 PSMG1 PTPRCAP PVRIG PWP1 QRICH1 RBM15B RBM23 RCC1 REXO4 RFC2 RIC8A RP1-152L7.5 RPF1
RPF2 RPL7L1 RPTOR RPUSD1 RRM2 RRP1 RRP36 RRP7A RTL6 SAP30 SEL1L SELPLG SH3TC1 SIGMAR1 SLC16A1 SLC17A9 SLC19A1 SLC1A4 SLC1A5 SLC25A19 SLC29A1 SLC35F2 SLC38A2 SLC39A14 SLC43A3
SLFN11 SMARCAD1 SMARCB1 SMC3 SMG9 SNRNP40 SPN SRD5A3 SRPRB SRSF1 SRSF3 SRSF7 STAMBPL1 STT3B SYNCRIP TASOR TBC1D10C TCEAL8 TCF12 TEX30 TIMM23 TLE3 TMEM97 TOX4 TRAT1
TRIM65 TTLL12 TUBB4B UAP1 UBAP2L UBE2D2 UBTF UMPS USP25 UTP18 VDAC3 VPS25 VPS72 WDR75 WIPF1 XBP1 YEATS4 ZBED3 ZBED5 ZC3H15 ZC3H4 ZDHHC16 ZFP91 ZNF672 ZW10

Gene list: Cdk9 Degrader Multi-Targeted Cdk GSE89385 1
Study: GSE89385
